# piracetam

Organism: Homo sapiens
Source: DSigDB
Evidence: expression signature from Connectivity Map microarrays

Down in MCF7 cells (6):
CFDP1, LOC613037, NPIPB11, NPIPB3, NPIPB4, NPIPB5

Down in PC3 cells (2):
CSTF2T EML4
